Organism: Homo sapiens
Source: Harmonizome dataset DeepCoverMOA Drug Mechanisms of Action
Set type: drug perturbation
Association: gene-small molecule associations by differential expression of gene following small molecule perturbation
Measurement: protein expression by mass spectrometry

High expression (97):
- AZGP1 (alpha-2-glycoprotein 1, zinc-binding)
- MERTK (MER proto-oncogene, tyrosine kinase)
- PCBD2 (pterin-4 alpha-carbinolamine dehydratase 2)
- ZEB1 (zinc finger E-box binding homeobox 1)
- DUOX1 (dual oxidase 1)
- DOP1A (DOP1 leucine zipper like protein A)
- ODC1 (ornithine decarboxylase 1)
- WNK2 (WNK lysine deficient protein kinase 2)
- CKM (creatine kinase, M-type)
- F5 (coagulation factor V)
- BLOC1S3 (biogenesis of lysosomal organelles complex 1 subunit 3)
- NF1 (neurofibromin 1)
- HMOX1 (heme oxygenase 1)
- SCNN1A (sodium channel epithelial 1 subunit alpha)
- JPT1 (Jupiter microtubule associated homolog 1)
- TSPAN3 (tetraspanin 3)
- CPTP (ceramide-1-phosphate transfer protein)
- CPA4 (carboxypeptidase A4)
- PGBD2 (piggyBac transposable element derived 2)
- PIP (prolactin induced protein)
- ZNF761 (zinc finger protein 761)
- ZNF3 (zinc finger protein 3)
- CEP85L (centrosomal protein 85L)
- DAPK1 (death associated protein kinase 1)
- TPM4 (tropomyosin 4)
- CCN3 (cellular communication network factor 3)
- COL14A1 (collagen type XIV alpha 1 chain)
- MED8 (mediator complex subunit 8)
- SLC6A8 (solute carrier family 6 member 8)
- TOB1 (transducer of ERBB2, 1)
- ZBTB12 (zinc finger and BTB domain containing 12)
- MYL9 (myosin light chain 9)
- ELOVL6 (ELOVL fatty acid elongase 6)
- TGFB1I1 (transforming growth factor beta 1 induced transcript 1)
- EPM2AIP1 (EPM2A interacting protein 1)
- PRKCH (protein kinase C eta)
- BLOC1S5 (biogenesis of lysosomal organelles complex 1 subunit 5)
- AXIN2 (axin 2)
- IFIT3 (interferon induced protein with tetratricopeptide repeats 3)
- SH3YL1 (SH3 and SYLF domain containing 1)
- UVRAG (UV radiation resistance associated)
- ZNF503 (zinc finger protein 503)
- NDUFA11 (NADH:ubiquinone oxidoreductase subunit A11)
- IGFBP3 (insulin like growth factor binding protein 3)
- H1-0 (H1.0 linker histone)
- DERPC (DERPC proline and glycine rich nuclear protein)
- KCTD12 (potassium channel tetramerization domain containing 12)
- CEP112 (centrosomal protein 112)
- TAB3 (TGF-beta activated kinase 1 (MAP3K7) binding protein 3)
- AP4M1 (adaptor related protein complex 4 subunit mu 1)
- TACSTD2 (tumor associated calcium signal transducer 2)
- CDC26 (cell division cycle 26)
- INHBA (inhibin subunit beta A)
- REEP1 (receptor accessory protein 1)
- SPATA20 (spermatogenesis associated 20)
- BAG3 (BAG cochaperone 3)
- KIF26A (kinesin family member 26A)
- VTN (vitronectin)
- VDR (vitamin D receptor)
- RNASE4 (ribonuclease A family member 4)
- HSPA8 (heat shock protein family A (Hsp70) member 8)
- HELQ (helicase, POLQ like)
- USP18 (ubiquitin specific peptidase 18)
- TNFRSF21 (TNF receptor superfamily member 21)
- BAHCC1 (BAH domain and coiled-coil containing 1)
- MPV17L2 (MPV17 mitochondrial inner membrane protein like 2)
- HERC6 (HECT and RLD domain containing E3 ubiquitin protein ligase family member 6)
- NRXN3 (neurexin 3)
- TEN1 (TEN1 subunit of CST complex)
- ABCB11 (ATP binding cassette subfamily B member 11)
- MARCHF7 (membrane associated ring-CH-type finger 7)
- SLC39A4 (solute carrier family 39 member 4)
- TMUB1 (transmembrane and ubiquitin like domain containing 1)
- AMPD1 (adenosine monophosphate deaminase 1)
- GORASP1 (golgi reassembly stacking protein 1)
- LIPH (lipase H)
- SLC16A6 (solute carrier family 16 member 6)
- PLAAT3 (phospholipase A and acyltransferase 3)
- CRYM (crystallin mu)
- CYBA (cytochrome b-245 alpha chain)
- ZNF114 (zinc finger protein 114)
- C18orf32 (chromosome 18 open reading frame 32)
- HBA1 (hemoglobin subunit alpha 1)
- TANK (TRAF family member associated NFKB activator)
- COL6A3 (collagen type VI alpha 3 chain)
- PCBD1 (pterin-4 alpha-carbinolamine dehydratase 1)
- IFRD1 (interferon related developmental regulator 1)
- POLR2M (RNA polymerase II subunit M)
- ZYX (zyxin)
- ZNF219 (zinc finger protein 219)
- APOE (apolipoprotein E)
- FBLIM1 (filamin binding LIM protein 1)
- CTSL (cathepsin L)
- F2 (coagulation factor II, thrombin)
- ETAA1 (ETAA1 activator of ATR kinase)
- FKBPL (FKBP prolyl isomerase like)
- CYP24A1 (cytochrome P450 family 24 subfamily A member 1)

Low expression (100):
KMT2B, TOX2, SLC12A8, MCRIP2, NME6, SLC29A2, FHIP1A, ZNF362, HMGCR, SELENOW, COMMD3-BMI1, TANC2, RBPJL, CTDSP1, POLR2J, ENO1, MAGEA2, PIP5K1C, PLEKHG5, ALG8, CEP72, CIAO2B, PER2, ASAH1, FASTK,
MYO18B, LGMN, PRRX2, FGFR4, HINT2, CYB5A, SLC10A4, ZNF692, RNASEH2C, ZNF12, CETN2, VWDE, BET1L, SLC9D1, TECPR1, SIAH2, HEXIM2, SP100, RAC3, COX18, COX7A2, LYSMD3, ZNF518B, ZNF354B, SLC1A3,
TTC33, CLN5, TSEN15, CSTF2, SLC25A36, TLE2, NDUFB8, BRK1, DDTL, TBC1D32, ELOB, CPVL, F2RL1, CADPS2, LRRC20, ZNF35, TRAPPC6A, COMMD3, DDX11, SPATA13, TMEM231, TMEM160, FKTN, GINS4, CPD,
FBXO17, HMGN3, DDT, COPZ1, PDCD4, ASF1B, FBXO4, GRK5, ITGB3BP, CYB5D2, ACAD10, HBB, NDUFA3, H3C1, KYAT1, HMGCL, HDAC5, ADAM21, RNF135, ZNF791, TMEM219, ZNF567, RPL10, TBCK, ATF6B

Set: BS-181
Link: https://pubchem.ncbi.nlm.nih.gov/compound/49867929
